# BRD-K94176593_TWS-119_HCC515_24_h_3.33_um

Organism: Homo sapiens
Source: Harmonizome dataset LINCS L1000 CMAP Signatures of Differentially Expressed Genes for Small Molecules
Set type: small molecule perturbation
Association: gene-small molecule associations by differential expression of gene following small molecule perturbation
Measurement: gene expression by L1000 assay

Increased expression (61):
LCN2, SERPINA1, EXPH5, PGGHG, ADM, MUC1, CDH1, IFI6, 1060P11.3, KRT23, FBN2, AKR1C2, SRSF6, GSDMB, CYP4B1, MLPH, IRF9, HEY1, CHI3L1, GLUL, VEGFA, CLIC3, UGDH, LTF, MTSS1,
AKR1C1, PLIN2, SNAP25, AZGP1, TACSTD2, LGALS8, SELENBP1, TTC39A, AQP1, SDC4, C3, SCPEP1, NEAT1, H2AC6, SCNN1A, GCLC, CAPN1, NPIPB3, FTH1, ASS1, IGFBP2, CLU, SIRT3, PENK, PROM1,
IFITM1, ID4, PPL, SLPI, CFB, PLCB1, CHST2, EPHX1, CA12, NQO1, IRF7

Decreased expression (33):
PSPH TM4SF1 MLLT11 CLTB ARL4C HEPH PLAT CCL2 COL1A1 TGFBR2 ETS2 ACTN1 UBR7 GLIPR1 EIF5 SAMD4A DUSP6 SIK1 CCND1 CEACAM6 IER3 FKBP14 CSRP1 TIAM1 DUSP7
CSGALNACT1 INPP4B SERPINE2 PDHX F2RL1 EFNB2 SNAI2 JUN
